Up-regulated Proteins In The Midbrain Of R6/2 Vs WT PXD008099
Homo sapiens, Enrichr library HDSigDB Human 2021

Set type: gene signatures collected for Huntington's disease research
Resource: https://www.hdinhd.org/

Genes (39):
CP, CBX5, TMX1, ITIH2, PAFAH1B3, M6PR, GLO1, CMPK2, LUC7L2, MARCKSL1, BIRC6, SH3BGRL, BORCS6, FHL1, RNPEP, PPP2R2D, HARS2, VWA5A, ANAPC1, PPM1G, FTL, PSMD4, GALE, RPL37AP8, PMM2,
FLNB, STX12, FLOT1, RPL37A, ACY3, HMGN5, MRI1, MYCBP2, GNG11, IRGM, SNX1, ASL, STAT1, PSME2
